# CRCGN015_HEPG2_48H:A12

Organism: Homo sapiens
Source: Harmonizome dataset Carcinogenome Chemical Perturbation Carcinogenicity Signatures
Set type: small molecule perturbation
Association: gene-small molecule perturbation associations by differential expression of gene following small molecule perturbation
Measurement: gene expression by L1000 assay

(e)-3h-indol-3-ylidenemethanol 11.32 um perturbation at 48 h in HEPG2 (Carcinogenome)

Increased expression (9):
- SMIM40 (small integral membrane protein 40)
- GATA3 (GATA binding protein 3)
- BAD (BCL2 associated agonist of cell death)
- WDR46 (WD repeat domain 46)
- RNPS1 (RNA binding protein with serine rich domain 1)
- DHX16 (DEAH-box helicase 16)
- TRMT112 (tRNA methyltransferase activator subunit 11-2)
- CRELD2 (CRELD disulfide isomerase 2)
- PPP4C (protein phosphatase 4 catalytic subunit)

Decreased expression (7):
SNX7 ALDH7A1 PSMD10 MT1X PITPNC1 RPS4Y1 EYA2
